Kepone
Homo sapiens, Enrichr library LINCS L1000 Chem Pert Consensus Sigs

Set type: genes differentially expressed after treatment with a drug or compound
Resource: https://maayanlab.cloud/sigcom-lincs/#/Download

Up-regulated or higher (245):
DCUN1D4, MYBL1, FCER1A, IER5, EMP2, CNN3, CRISP3, SEMA3C, CYP4B1, EHF, MRPS2, DEPTOR, JUN, SIRT1, KIF23, SNAP25, CHRNA3, CCNB2, PPP1R15A, MT1M, CDC42EP3, ARHGEF2, TPPP3, PHLDA1, SNAI2,
RHOBTB1, PARP6, HTRA1, MYC, SUCO, TRIB1, ELL2, CYCS, CFB, SLC2A10, MPO, CXCL8, LEPR, PRR14, ICA1, PNKP, GTPBP2, AHR, ST6GALNAC2, CXCL1, BTG3, RASA1, PLK2, CST1, NDUFAF4,
AREG, HERPUD1, SLC34A2, ASPM, DEPP1, TCEAL9, SULF1, NR4A2, JMJD6, STAM, FMO3, COL10A1, MT1E, UCP2, PPARG, DKK1, CD55, HP, TNFAIP3, CEBPD, TFPT, G0S2, DLC1, CTBP2, HES1,
SLC39A8, BEX1, PIGR, FABP4, GREM1, TACSTD2, EPS8, ZDHHC11, MAMLD1, PLIN2, GBE1, CCDC6, INPP4B, S100A10, INHBA, DOK5, VIPR1, PAIP2B, TBP, CA2, DDIT3, THUMPD2, KRT19, LTF, FOSL1,
NFKBIA, MLPH, LXN, MAL, CD40, VEGFA, IFRD1, CRABP2, TRIB2, EGR1, SOX4, KLK1, CD1B, USP3, TFPI2, SPRY2, KDM3A, ARMCX2, CFH, VLDLR, ZW10, DNAJB9, LMCD1, RAD51, OBSL1,
DPYD, SEZ6L2, ZFP36L2, MDK, FAM117A, ZNF175, FBXL12, S100P, MAFF, PTX3, MAP3K5, SLC20A1, ACSM3, GATM, BTG1, GPER1, GOLT1B, CLIC4, CEBPG, RNASE2, KLK11, DEFA4, CASP7, GNAS, WBP11,
XBP1, CADM1, GADD45B, TCN1, BHLHE41, RNF128, ELANE, CXCL3, TRIP6, TPBG, TARP, NFATC4, RAPGEF3, FBP1, CD36, ANGPT1, EPAS1, CXCL2, FOSB, ADIRF, PLS3, MS4A3, CITED2, TOB1, MCUB,
MAP7, AKT3, GPNMB, PRG2, CHAC1, PPOX, CHGA, GATA2, MEIS2, CXCL6, SLC6A14, IVNS1ABP, P2RX5, CLC, DLX2, ARMCX1, DHRS2, MDFIC, KIF14, RGCC, KRAS, LAMP5, JUND, NFASC, PPP1R26,
SLC19A2, IER3, SUPV3L1, ECEL1, PLEKHM1, IDO1, HERC6, ATF3, CEP57, KRT7, CEACAM8, S100A6, SST, LCN2, CHGB, THBS2, DMBT1, DYRK3, NNMT, RPL10, EREG, BYSL, BEX4, ARHGAP29, ANXA1,
STAR, HOXB2, DNAJB1, NR4A1, PSTPIP2, ZNF586, THBS1, PRKCA, UPK3B, CST4, PCSK1, COMP, NUP62, PDZRN3, KLF9, KLF2, TPD52L1, HEY1, RRS1, AHCTF1

Down-regulated or lower (249):
ABHD3, ABHD6, ACAD8, ACTA1, ACTG2, ADA, ADAMDEC1, ADAT1, ADGRE5, ADH5, AGT, AK4, AKR1A1, AKR1B10, AKR1C3, ALDH3A1, AP2M1, APEX1, ATP1A2, B4GALT5, BCHE, BIN1, BLNK, BLVRB, BPHL,
BSG, C1S, CA12, CCDC47, CCL5, CCNF, CD14, CD151, CD52, CD93, CDC42, CDK19, CERS6, CETN2, CKM, CLCA1, CLEC7A, CLU, CNDP2, COL1A2, COL3A1, COL4A5, COL7A1, CRK, CSF1R,
CSTB, CTSA, CTSB, CTSC, CTSV, CXCL13, CYBB, CYP26B1, CYTH4, CYTL1, DAD1, DAPK1, DCHS1, DDX3Y, DES, DHCR7, DIO2, DIPK1A, DSC3, E2F2, EGLN3, EIF1AY, EIF2S3, EIF5, EIF5A,
EPHB2, EZR, FABP7, FADS2, FAM169A, FBLN1, FBLN2, FCGBP, FGB, FGFR3, FGG, FLNC, FOXF1, FUCA1, FYB1, G6PD, GABRE, GLTP, GNAI2, GNPTAB, GOLM1, GPR65, GPRC5B, GPX1, GSTP1,
HGF, HLA-DRA, HNRNPL, HOPX, IFITM1, IFITM2, IFITM3, IGF1, IGFBP6, IKBKE, IKZF1, IL17RB, IL32, IMPA2, IRF8, ITGAV, ITGB1BP1, ITM2A, ITM2C, JAG1, JPT1, KCNJ2, KDM5D, KLRK1, KRT1,
KYNU, LAMC1, LAP3, LAPTM5, LMO4, LTB, LY6D, MAGEA3, MAGEA6, MAGED1, MAP4K4, MB, ME1, MN1, MOXD1, MPHOSPH8, MSRB1, MTCL1, MYBPC1, MYCL, MYL2, MYOM2, NHERF1, NINJ1, NPIPB3,
NQO1, NQO2, NSDHL, NUTF2, ODC1, OXA1L, PACSIN2, PAGE4, PDE4D, PDIA6, PFKL, PFN2, PGD, PGGHG, PI3, PIGF, PLIN3, PRDX1, PRKCB, PROM1, PRR5, PSMD2, PTCH1, PTDSS1, PTP4A3,
PXMP2, R3HDM4, RASSF2, RBM3, RBM47, RCN2, REEP1, RELB, RETSAT, RGS1, RGS13, RIDA, RIN2, RPA1, RPN2, RPS4Y1, RPS6KA1, SASH3, SCPEP1, SEC61A1, SELENOP, SEMA4D, SERPINB5, SERPINB9, SFRP1,
SIRT3, SKP1, SLC15A2, SLC16A1, SLC1A1, SLC26A3, SLC35E3, SLC7A7, SMCO4, SNX10, SOBP, SPARCL1, SPP1, SRD5A1, SRPX, SSR3, STAB1, STK10, STK32B, SUB1, SYNM, TACC1, TARBP1, TCL1A, TFPI,
TIGAR, TKT, TMEM14A, TMEM45A, TNFAIP8, TNFRSF1B, TNFSF10, TNNC1, TOX3, TPM2, TRIM22, TRIM38, TSPAN3, TSPAN7, UBE3C, UCHL1, UGDH, UGT2B17, UGT2B28, USP9Y, WT1, YWHAZ, ZMAT3, ZNF185
